Gene set: K562 JNJ-7706621 1ΜM 24H
Species: Homo sapiens
Database: Enrichr library Sciplex Drug Perturbation Signatures 2025
Set type: genes differentially expressed after treatment with a drug or compound
Resource: https://jaspar.elixir.no/

Up-regulated or higher (500):
AAK1, AARS2, ABL1, ABL2, ABO, ACACA, ACOX1, ACSL4, ACTR3C, ADGRE5, ADGRL1, AEBP2, AFF1, AGPAT4, AHI1, AIG1, AKAP12, AKAP8L, AKR1A1, ANK1, ANK3, ANKRD10, ANKRD12, ANKRD17, ANKRD26,
ANKS1A, ANO10, ANO6, ANP32A, ANXA2, APTX, ARFGAP3, ARHGAP11B, ARHGAP21, ARID4B, ARIH1, ASCC3, ASF1B, ASH1L, ASPH, ATAD3B, ATF6, ATG5, ATG7, ATP13A3, ATP6V1D, ATP9B, AVL9, B4GALT5, BAZ1A,
BAZ2A, BCR, BLVRB, BMP2K, BRD4, BSDC1, CALM2, CALU, CAMTA1, CANX, CAPN7, CASTOR2, CATSPER2, CBL, CCAR1, CCDC18, CCS, CCSER2, CD2AP, CD44, CD81, CDC25C, CDC27, CDC42BPA, CDC42BPB,
CDH12, CDKL1, CELF1, CERS6, CFAP70, CHCHD3, CHD6, CLASP2, CLCN3, CNTNAP2, COQ4, COX4I1, CRADD, CREB5, CRK, CRPPA, CRTAP, CSTPP1, CTBP2, CTDSPL, CXCL8, CYB5B, DARS1, DBF4B, DCP2,
DDX39B, DDX46, DECR1, DENND1A, DENND4C, DENND5A, DENR, DIAPH3, DMD, DNA2, DNAH8, DNAJB6, DNAJC1, DNAJC11, DNAJC16, DOCK8, DOCK9, DOK7, DPP9, DTL, DYM, E2F7, ECI1, EGF, EHD1,
EIF2AK1, EIF2AK3, EIF3K, EIF4G3, ELAPOR2, ELL2, ELP4, EMC1, EMC3, EPB41, ERC1, ERP44, ESYT2, EZH1, EZR, FADS2, FAF2, FAM13A, FBL, FBXL13, FBXL17, FBXO42, FCHSD2, FGD6, FGF13,
FGGY, FLNB, FLVCR1, FNDC3B, FNIP2, FRYL, GABRG3, GALNT5, GAN, GATA3, GDA, GDF15, GIT2, GNPDA1, GOLGA3, GON4L, GPC5, GRIN2D, GTF2IRD1, GYS1, HECTD1, HELZ, HERC2, HERC4, HMBOX1,
HMG20A, HNRNPM, HP1BP3, IDH2, IL1R1, ILKAP, INTS4, INTS7, INVS, IP6K2, IQCB1, IRAK2, ITFG1, ITGAV, ITSN1, KATNAL1, KATNIP, KDELR2, KIF13B, KIF18B, KIF1B, KIF20B, KIF2A, KIF2C, KLHDC10,
KLHL22, KMT2C, KMT2E, LARP4, LARP4B, LARS1, LETMD1, LIMD1, LIMS1, LIN54, LLGL2, LMAN1, LMBR1, LNPK, LRBA, LRCH3, LRRC4B, LRRC61, MACF1, MAML2, MAN1A1, MANBA, MAP2K1, MAP2K5, MAP3K20,
MAP3K8, MAP4, MAP4K5, MARCHF7, MARK3, MAST2, MBOAT7, MCAM, MED13, MED15, MEF2A, MELK, METTL5, MFGE8, MFSD11, MGAT5, MICAL3, MICU1, MIER1, MLXIPL, MOB1B, MTCL2, MTDH, MTHFD1, MTOR,
MUSK, MYBL2, MYH10, MYO18B, N4BP2L2, NAMPT, NAV1, NBAS, NBEAL1, NEDD4, NES, NFAT5, NFATC2IP, NFKB1, NIPBL, NLK, NLRP1, NME7, NOL8, NPC1, NPEPPS, NPLOC4, NR6A1, NRAS, NSD3,
NSMCE2, NUCB1, NUP210, NUP214, NUP88, NUSAP1, ODF2, P4HA1, P4HB, PACS1, PARD3, PARG, PCDH9, PCDHB16, PCF11, PCGF6, PCSK6, PDCD7, PDE7A, PDE8A, PFKFB4, PGPEP1, PHACTR2, PHC3, PHTF2,
PHYKPL, PIEZO1, PIGL, PIP4K2A, PIP5K1A, PIP5K1B, PKM, PLAGL1, PLD3, PLEKHA2, POLN, POLR1A, POM121, PPM1B, PPM1E, PPM1F, PPP1R12B, PPP2CB, PPP4R1, PPP6R2, PRIM2, PRKAR2A, PRKCA, PRKCSH, PROC,
PRRC2B, PTK2, RAB11FIP1, RAB11FIP3, RAB18, RAB1A, RAB22A, RAB3GAP2, RABEP2, RAD18, RAD51B, RAD51C, RAI14, RAP1A, RAP1B, RAPGEF1, RAPGEF2, RBM20, RCSD1, RERE, RHOBTB3, RIOK3, RLF, RNF213, RNF38,
RNF4, ROBO2, RPF2, RPL12, RPL23A, RPL32, RPL37, RPL37A, RPL39, RPS19, RPS28, RPS3, RPS6, RSRC1, RSRP1, RUBCN, SAMD4A, SAMD8, SARS2, SASH1, SCAI, SCFD2, SCMH1, SEC24A, SEC31A,
SEL1L3, SEPTIN11, SEPTIN6, SETD5, SIK3, SLBP, SLC19A1, SLC25A13, SLC25A16, SLC31A1, SLC35E3, SLC38A2, SLC38A6, SLC6A8, SLC7A6, SLCO2B1, SMARCC2, SMCHD1, SND1, SNX29, SOD2, SORCS1, SORT1, SPAG9, SPATS2,
SPDYA, SPIRE1, SPTB, SQSTM1, SRGN, SRP54, SRPK2, SS18L1, SSBP2, SSH2, ST3GAL2, ST3GAL3, ST6GAL1, STIL, STK38, STT3B, STX12, SUGP2, SUPT5H, SUPT6H, SUSD1, SYNJ2, TAC4, TACC3, TAF15,
TANGO2, TARS1, TBC1D5, TCN1, TDRD3, TET2, TFRC, TMEM120B, TMEM165, TMEM245, TMEM267, TMOD3, TNFAIP3, TNIK, TNKS, TNRC6C, TOP1, TPD52L1, TPGS2, TRAK1, TRAPPC12, TRAPPC13, TRAPPC9, TRIM24, TRPC1,
TSPAN5, TTBK2, TTC28, TUSC3, UBA52, UBAC1, UBC, UBE2G1, UBE2K, UBE2Z, UBR2, UBR5, UQCRH, USP34, USP4, USP6NL, VDAC2, VEGFA, VHL, VPS13B, VRK3, VTI1A, WASL, WDHD1, WDR27,
WDR37, WDR44, WDR62, XIAP, XKR3, XPR1, XRN1, ZBTB38, ZBTB40, ZCCHC17, ZCCHC7, ZDHHC14, ZEB2, ZFAND3, ZFC3H1, ZFPM2, ZFR, ZKSCAN1, ZMYM2, ZMYM4, ZNF280D, ZNF292, ZNF445, ZNF592, ZZZ3

Down-regulated or lower (498):
ABCB7, ABCC4, ABCF1, ABHD3, ACBD6, ACIN1, ACO2, ACTN4, ACTR2, ADARB1, ADD3, ADGRV1, ADIPOR2, AGAP1, AGFG1, AGO2, AGO4, AKAP9, ALDH1A2, ALMS1, AMFR, ANAPC16, ANGPT1, ANKRD11, ANKRD28,
ANP32B, ANTXR2, ANXA1, AP1G1, ARHGAP25, ARHGAP6, ARHGEF12, ARID1A, ARL15, ARMH3, ARPC1B, ASPM, ASXL1, ATAD3A, ATP11C, ATP2A2, ATP2A3, ATP2B1, ATP5F1B, ATP5MC2, ATP6AP1, ATP6V0A1, BCL2L1, BCOR, BLVRA,
BRAF, BRCA1, BRWD1, BTNL9, CAMKMT, CAPZA2, CASP2, CASS4, CBFA2T3, CCDC88A, CCND3, CDKAL1, CDR2, CELF2, CENPE, CENPF, CEP135, CEP350, CEP85L, CHCHD10, CHD1, CHD4, CHKA, CLASP1, CLINT1,
CLIP1, CMBL, CMIP, CMSS1, CNOT4, CNST, COMMD10, COP1, CPEB3, CPED1, CR1L, CRBN, CREB3L2, CREBBP, CSNK1G2, CSNK2A2, CTCF, CUL3, CWC22, CWC27, DCHS2, DDHD1, DDOST, DDX10, DDX17,
DGCR8, DIAPH1, DIP2B, DNAJC2, DNAJC5, DNAJC6, DNAJC7, DNPEP, DST, DSTYK, DYRK1A, ECE1, ECPAS, EHBP1, EIF1, EIF2S3, EIF3I, EIF4G1, ELOF1, ELOVL5, ELOVL6, EML4, ENO1, EPHB6, EPRS1,
ERI1, ESCO1, ESYT1, ETF1, ETV1, EVL, FAM117A, FAM171A1, FAM20B, FANCC, FBXO46, FDFT1, FKBP5, FLNA, FNBP4, FOXK1, FOXK2, FTL, FYB1, GAPDH, GATA1, GCFC2, GDI2, GLUL, GMPR,
GNAQ, GNAS, GNB1, GOLGB1, GOT2, GPATCH4, GPBP1L1, GSE1, GSPT1, GTPBP10, H2AC6, H2BC8, H3-3B, H4C3, HBG2, HDGF, HECTD4, HIBADH, HIPK3, HNRNPA1, HNRNPA2B1, HNRNPAB, HNRNPF, HNRNPL, HPRT1,
HSF1, HSP90AA1, HSP90AB1, HSP90B1, HSPA8, HUWE1, IFT172, IGF1R, IGF2BP2, IL6ST, IMMP1L, IMMP2L, IMMT, INSIG1, IREB2, ITGB1, ITGB3BP, ITGB5, ITPR1, IWS1, JMY, KANSL1, KATNA1, KATNBL1, KCTD20,
KDM4C, KDM5B, KIAA1958, KIF13A, KIF21A, KIF5B, KMT2A, KPNA1, KPNA6, KRT8, KSR1, KTN1, LAPTM4B, LAPTM5, LARP1, LARS2, LIN28B, LONP1, LPIN1, LRP12, LTN1, LYN, LYRM4, MACO1, MAD1L1,
MAP3K2, MAP3K5, MAP4K4, MAPK8, MAPKAP1, MAPRE2, MAU2, MAZ, MBD4, MBNL1, MED13L, MEIS2, METTL16, MIB1, MICALL2, MIPOL1, MKI67, MLLT10, MPHOSPH9, MRPL13, MRPL42, MSI2, MSL2, MTPN, MTR,
NCOA3, NCOA4, NDC1, NDUFA10, NDUFS1, NDUFS4, NEBL, NEMF, NFATC3, NIBAN1, NIPAL3, NMT1, NMU, NOL10, NOP58, NPM1, NRDC, NRF1, NSD1, NUDT3, NUP107, NUP153, NUP35, OFD1, OGA,
OLA1, ORC4, OSBPL9, PAFAH1B1, PAICS, PARP1, PCED1B, PCM1, PDLIM5, PDS5A, PDSS2, PHIP, PHTF1, PIK3C2A, PNN, PNPT1, POTEF, POU6F2, PPME1, PPP1R12A, PPP1R9B, PPP2R5A, PPP3CB, PPP4R2, PPP5C,
PPP6R3, PRAME, PRDX1, PRDX5, PRKAR2B, PRKCB, PRKX, PRMT3, PRR11, PRRC2C, PSMD1, PSME4, PTBP2, PTBP3, PTGFRN, PTMA, PTPRA, PUM2, PUM3, PUS7, QKI, QSER1, RABEPK, RABGEF1, RABL6,
RANBP10, RANBP2, RANBP9, RB1CC1, RBL1, RBM15, RBM22, RBM4, RBM6, RBMX, RFC2, RFX3, RHBDD1, RICTOR, RIPOR3, RNF111, RNF115, RNF145, RNF24, RNF41, ROCK1, RPL18, RPL27, RPL4, RPL7,
RPL9, RPLP0, RPLP2, RPS11, RPS12, RPS15, RREB1, RUNX1, SAMSN1, SATB2, SBNO1, SCARB1, SCD, SCN9A, SEC11A, SEPTIN9, SERBP1, SERF2, SERGEF, SERINC3, SESN1, SET, SETD2, SFPQ, SFSWAP,
SGMS1, SHPRH, SINHCAF, SKP1, SLC12A2, SLC20A1, SLC20A2, SLC25A1, SLC25A37, SLC29A2, SLC2A1, SLC2A13, SLC2A3, SLC38A1, SMARCA4, SMARCA5, SMARCC1, SMC1A, SMYD3, SNRPB, SNTA1, SON, SOS1, SPOP, SPTBN1,
SRGAP2C, SRRM1, SRRM2, STAMBP, STAT5A, STAT5B, STIP1, STK24, STON2, STRBP, STRN3, STX17, STXBP5, SUMF2, SUPT16H, SUPT3H, SYNGAP1, TAF4B, TAOK3, TASOR2, TBL1X, TCF3, TENT2, TES, TFCP2,
TFDP2, TGOLN2, THADA, THOC2, TIAM2, TIMM23, TIMP1, TJP1, TMEM87A, TMEM94, TNFRSF1B, TNPO1, TNPO3, TNRC18, TNRC6B, TOP2B, TPD52L2, TPR, TRAFD1, TRAPPC8, TRIM27, TRIM33, TUG1, TXLNG, TXNIP,
UBA6, UBB, UBE2D2, UBE2E3, UBE2N, UBR4, UBXN4, UPF2, URB1, USP15, USP3, USP32, USP48, VAC14, VAPA, VCL, VCP, VDAC1, VIM, VKORC1L1, VMP1, VWDE, WASF2, WDR12, WDTC1,
WWC2, WWOX, XPO7, XXYLT1, YARS2, YES1, YTHDC2, YY1, ZBTB20, ZBTB35, ZBTB44, ZC3H7A, ZC3HC1, ZFP36L2, ZMYND8, ZNF106, ZNF121, ZNF148, ZNF326, ZNF526, ZNF609, ZNF804A, ZYG11A
